# BRD-K46056750_AZD-7762_HT29_24_h_3.33_um

Organism: Homo sapiens
Source: Harmonizome dataset LINCS L1000 CMAP Signatures of Differentially Expressed Genes for Small Molecules
Set type: small molecule perturbation
Association: gene-small molecule associations by differential expression of gene following small molecule perturbation
Measurement: gene expression by L1000 assay

Increased expression (82):
GSN, SKAP2, ACOT13, HLA-E, PINK1, ABAT, FOLH1, CST3, TNFSF10, SERPINB4, BEX1, MS4A3, LAMP5, TFF3, VAT1, SELENOP, HMG20B, PCK1, GOLGA8A, ALDOC, SOX4, FUCA1, WDTC1, DAPK1, CES2,
ERBB3, CELF2, ALDOB, MAF, SIDT2, NCK2, PDK4, GOLGA8H, SFRP1, BASP1, CEBPA, CYFIP2, C1orf115, GOLM1, ADCY9, CDK5R1, IL6ST, CAPG, WIPI1, VDAC1, PRUNE2, CTSV, MAOA, SLC4A4, GPX3,
ANPEP, 1060P11.3, H1-2, ARMCX2, IGF2BP3, IRS2, CCNG2, MVP, CAMK2N1, IGF1R, CCNG1, FOXO4, ZNF91, SAT1, KCNJ16, PDZK1IP1, ERBB2, MAGED2, MT1F, LCN2, YKT6, FOLH1B, BCL6, PDCD4, STXBP1,
SGK1, CTSG, KIF20A, TFF1, SLC3A1, TENT5A, SERPINB2

Decreased expression (73):
ADORA2B, ANO1, ARPP19, BCAT1, BOP1, C1QBP, CD200, CD34, CDC25A, CDC6, CDK1, CHN1, CHST15, CSE1L, DKK1, DPH2, DTL, DUSP2, DUSP6, EFNB2, EGR2, EIF4A1, EIF4E, EIF5A, EMP1,
ERG, FABP5, FAR2, FASN, FJX1, FOSL1, FRZB, GINS2, GUCY1A1, HPRT1, HSPA8, ICAM2, KCNN4, KCTD12, LYPLA1, MCM2, MCM4, MCM5, MCM6, MMP12, MMP7, MYC, MYCBP, NELL2, NME1,
NOLC1, NXN, NXT1, ODC1, PAICS, PAK1IP1, PDSS1, PNP, POLE2, PPIF, PSMG1, RANBP1, S100A9, SINHCAF, SLC20A1, SLC29A1, SLC35F2, SLC5A6, SLCO4A1, TFB2M, TFRC, TM4SF1, UBE2C
